Gene list: 3hr cisplatin
Species: Rattus norvegicus
Database: Enrichr library TG GATES 2020
Set type: genes differentially expressed in rat or human cells and tissues after a compound
Resource: https://toxico.nibiohn.go.jp/english/

Genes (125):
Ier5, Itgav, Aplp1, Gramd4, Abtb3, Zfhx3, Trio, Shank2, Foxn3, Gadd45a, Esrrg, Smc2, Arhgap11a, Pard3, Ednra, Pclaf, Stxbp6, Cdca5l1, Fbxw7, Dusp5, Lrtm2, Sbk1, Anxa1, Etv3, Map2k6,
Kcnk5, Plk2, Fem1b, Arid1b, Simc1, G0s2, Chn2, Kif23, Nr3c2, Pced1b, H2-q7-ps1, Rgs16, Ier2, Cd38, Egr1, Dhdds, Rtn4rl1, Shb, Rapgef5, Sesn1, Arl15, Mdh1, Golim4, Klf6, Slfn9,
Nusap1, Itga6, Lgalsl, Tle1, Tmem252, Ccne2, Dusp6, Crem, Tomt, Kat6a, Tram1, Fer1l5, Vps13b, Tcf12, IRGM1, Fcrla, Zfp367, Fgf21, Rdx, Gpm6a, Acvr2b, Kif16b, Thrb, Etv6, Tnpo1,
Psd3, Bmpr2, Popdc2, Cacna1f, Homer1, Oaf, Hlcs, Itpr1, Gls, Abcc4, Tom1l2, Mbnl3, Cnksr3, Reep6, Grem2, Itgb3bp, Spmip11, LOC100912602, LOC102549726, Erc1, Kiaa0040, ZMIZ1OS1, Abcd3, Cep164, Hsph1,
Mical2, Adh1c, Bcar3, RT1-N3, Pde4b, Zwilch, Pkdcc, Mybl1, Etl4, Foxp1, Bcdin3d, Jun, Slfn3, Ppp2r5e, Itsn2, Msra, Wdr70, Clec16a, Cux1, Kif11, Rfc4, Trim59, Ect2, Arl16, NAIP3
